Organism: Homo sapiens
Source: Enrichr library LINCS L1000 CRISPR KO Consensus Sigs
Set type: genes differentially expressed after knockdown, knockout, mutation or overexpression of the named gene
Resource: https://maayanlab.cloud/sigcom-lincs/#/Download

Up-regulated or higher (242):
ABCG2, ADAMTS5, ADGRL2, AFF4, AGPS, AKAP12, AKR1B10, AKR1C2, AKR1C3, ALDH1A1, ALDH3A1, ALOX5AP, ANXA1, ANXA3, AP2B1, ARF3, ARFIP2, ATF3, ATP5F1B, ATP6V1C1, AZIN1, AZU1, BBOX1, BCL2A1, BCL3,
BEX1, BTG1, C5AR1, CA2, CAB39, CAST, CCNB1IP1, CEACAM8, CEBPG, CES1, CGGBP1, CHGB, CHI3L2, CLC, CLIP4, COL9A3, CRABP1, CREM, CRISP3, CRYAB, CTSG, CTSS, CXCL12, CXCL5, CXCL8,
CYBRD1, CYP4F3, DDIT3, DEFA4, DIAPH2, DLD, DNAJB6, DRC9, EGFL6, EIF5, ELANE, ELL2, EMP1, ENPP4, ERAP2, ETS1, EXOC5, FABP5, FABP7, FOSL2, FRS2, FXYD3, GABARAPL1, GABRP, GADD45A,
GATM, GLOD4, GLUL, GNA13, GNAS, GOLM1, GOLT1B, GPM6B, GPX3, GRN, HIPK3, HSPA1A, IFI44, IKBKE, IL6ST, IRF1, IRS2, ITCH, ITGAM, ITM2C, IVNS1ABP, JAG1, JUNB, KCNJ16, KDM3A,
KIF1C, KLF4, KLF9, KLHL24, KPNA4, KRT13, KRT15, KRT5, KRT6A, KRT6B, KRT7, KYNU, LAMP3, LAPTM4B, LGALS3BP, LMO4, LSP1, LTF, MAFF, MAGEA11, MAGEA12, MAGEA3, MAGEA4, MAGEA6, MAP4K4,
MARCKS, MCL1, MGAM, MGAT4A, MGP, MLF1, MPO, MS4A3, MT1F, MT1X, MUC5AC, MYL6B, NAMPT, NAPG, NBN, NCBP2, NDRG2, NFIL3, NMD3, NMI, NRAS, NRCAM, NRN1, OGA, OLFML2A,
OLFML3, OSTF1, PADI2, PAK1, PBX3, PCCB, PDE4B, PFN2, PHLDA1, PI3, PLAC8, PLAUR, PLBD1, PLEKHB1, PLK2, PLSCR1, PNMA2, POLG2, POSTN, POU4F1, PRAME, PREPL, PRKAA1, PTBP3, PTGER4,
PTN, PTP4A1, PTPRK, PTX3, PUF60, RAB8B, RALB, REEP5, RELB, RMDN1, RNASE3, RRAGD, S100A7, S100A8, S100A9, S100P, SAT1, SCAMP1, SCYL2, SELL, SERPINB2, SH3GLB1, SINHCAF, SLC2A3, SLC2A5,
SLC4A4, SLPI, SNCA, SORT1, SPATA20, SPATS2L, SPRR3, ST8SIA1, TACSTD2, TARBP1, TARP, TBC1D31, TCN1, TDRD7, TENT5A, TIMP2, TLE4, TM4SF1, TM4SF4, TMEM176A, TMEM59, TNFAIP2, TNFAIP3, TNFSF10, TNIP1,
TOX, TP53I3, TPBG, TPK1, TPM4, TPST1, TRIM16, TRIP6, TSPAN7, TSPYL5, UBE2L6, UCHL1, UPP1, UTRN, VAT1, ZIC1, ZSCAN18

Down-regulated or lower (244):
ACSL5, ADCY9, ADH1B, ADIPOQ, ADIRF, AIMP1, ALDH1A2, ALOX15B, ALOX5, AMIGO2, ANGEL2, ANO1, ANP32E, APIP, ARHGEF10, ASF1A, ASRGL1, AXL, C2CD2, C3, CALD1, CASP2, CBR4, CBX3, CCDC86,
CCL19, CCNC, CCNJ, CD1E, CD55, CDCP1, CDK13, CDS1, CDT1, CEBPA, CGA, CHST1, CKAP2, CLCN3, COL10A1, COL2A1, COL4A2, COMP, COX16, COXFA4, CPOX, CREBBP, CST6, CSTF2T, CTBP2,
CTSH, CUX1, CXCL14, CXCL9, DEGS1, DLG5, DOCK9, DPP4, DPYSL2, DSE, DTL, EDNRA, EEF1A2, EEF1E1, EIF1AX, EIF4E, EIF5A, EML3, EMP3, EMX2, ENOPH1, EOGT, EPHB2, ERI2, ESR1,
ESRP2, EXPH5, FASN, FBXO28, FEM1B, FILIP1L, FST, FTH1, FUBP1, FUT1, GALNT6, GAPDH, GINS2, GPR161, GREB1, GREM1, GSE1, GTSE1, HELLS, HERC2, HLA-DOB, HLA-DQB1, HMGB2, HNRNPA3, HNRNPH3,
HOXD1, ID2, IGF1, IL11, IL7R, ITPR3, KANK1, KIF14, KIF5B, KLHDC10, LEF1, LIMCH1, LIN7C, LPCAT1, LSM5, LSM7, LYZ, MAN1A2, MLPH, MMP3, MPZL2, MSANTD2, MYBL1, NAA15, NAV2,
NMU, NNMT, NOTCH1, NOTCH2NLA, NR2F1, NR2F2, NRGN, NSD2, NSDHL, NUAK1, NUSAP1, NVL, NXN, OGG1, OLFM1, OSBPL3, OSBPL8, OTUD4, PAEP, PAK1IP1, PANK3, PAPSS2, PCF11, PCGF3, PDHX,
PDPK1, PGRMC2, PHTF2, PID1, PIEZO1, PIK3C2A, PKP4, PLA2G12A, PLK1, PLXNA1, PODXL, POLR3K, PPFIA1, PPP3CA, PRDX2, PRKAR2B, PRP4K, PTK2, PTPN13, RAB11FIP2, RAPGEF5, RASGRP1, RBBP5, RBM26, RBM41,
RBM8A, RBX1, RO60, RPL10, RUFY3, SACM1L, SAR1A, SCGB1D2, SCGB2A1, SCGB2A2, SCUBE2, SDC1, SDF2L1, SEC24A, SEMA3C, SEMA3F, SERPINF1, SFTPA2, SHB, SLBP, SLC1A1, SLC20A1, SLC30A1, SLC34A2, SLC35D1,
SLC37A4, SLC38A1, SLC39A8, SLC6A8, SLCO4A1, SNX1, SPCS3, SPON2, SRD5A1, SRM, ST6GAL1, STK39, SUB1, SUCO, SYT1, TAGLN, TBC1D30, TBC1D9, TFAP2C, THBS1, TIMM17A, TIMM22, TMED5, TMEM158, TMEM165,
TMEM63A, TOX3, TPSAB1, TPSB2, TSPAN13, TUBGCP3, TXNIP, UBE2J1, UBE2S, UGT2B17, USP13, USP7, VPS13C, WDFY3, ZBTB7A, ZCCHC2, ZDHHC7, ZNF124, ZNF185

Gene list: SCARB2
